Organism: Homo sapiens
Source: Enrichr library LINCS L1000 Chem Pert
Set type: genes differentially expressed after treatment with a drug or compound
Resource: https://clue.io/

Up-regulated or higher (9):
HLA-DQA1, IGHD, LTF, LYN, MLPH, RAP1GAP, SCGB1D2, SCGB2A2, SPON2

Down-regulated or lower (5):
- S100A2 (S100 calcium binding protein A2)
- TM4SF1 (transmembrane 4 L six family member 1)
- SERPINE1 (serpin family E member 1)
- CRIP1 (cysteine rich protein 1)
- COL5A2 (collagen type V alpha 2 chain)

Gene list: LJP009 A549 24H-GSK-429286A-1.11
